Gene set: Malignant Melanoma C0025202 human GSE3189 sample 117
Species: Homo sapiens
Database: Enrichr library Disease Perturbations from GEO
Study: GSE3189
Set type: genes differentially expressed in disease samples or models against controls
Resource: http://www.ncbi.nlm.nih.gov/geo/

Up-regulated or higher (350):
PABPC1, DCT, USP11, ITGB2, FBXO7, CCT5, S100A9, PRAME, HLA-E, HLA-B, SNRPB, SPRR1A, SPRR2B, RPL28, FTH1, MARCKSL1, KRT6B, SERPINH1, GPX4, PRDX1, PTGDS, CTSH, RPN2, MXI1, PTMAP5,
GSTO1, HSPB1, EIF3CL, ATP6AP1, EMP3, TYR, LDHA, CD74, NPC2, IER3, L1CAM, KRT17, NDUFA13, DYNLRB1, NONO, H2AZ1, MFSD12, ILK, S100A11, ECM1, CXCL8, WDR83OS, CNOT7, GPX1, AP2M1,
IGLV1-44, IGKV1OR2-108, TSPO, RPL29, SOD1, SERPINA3, SET, CSNK2B, SPRR1B, ACP5, SSR4, SOX10, RPLP0P6, GPI, TUBB3, CTSB, AKR1B1, RACK1, SLC39A6, TPP1, SPP1, MLANA, SEMA4C, RTL8C, YBX1,
CFL1, NDUFA1, PKM, HSP90AA1, HLA-A, HSPD1, SEM1, COX5A, GANAB, MGST3, PTTG1, GDI1, BCAP31, KPNB1, RPS19, LGALS3BP, CLIC1, UBA1, TMBIM6, LGALS1, GNG5, SDCBP, ARPC1A, BUD31, ERBB3,
TAGLN2, RPLP1, HYOU1, ARPC5, GNB1, YWHAZ, PHB2, ST6GALNAC2, EEF2, TRIM28, IGLC7, IGL, IGK, PEA15, HEY1, DNAJB1, PLP1, HLA-DMB, TUBB4B, IGSF3, RPS2, TIMP1, BANF1, FIS1, UBC,
PACSIN2, SSR2, QDPR, ST3GAL5, MITF, EIF3I, TUFM, PSMA4, AP2S1, GMPR, VAT1, RPL4, S100A8, TPI1, BRD2, ATP6V1B2, PTBP1, TUBB, PCBP1, MIA, NME1-NME2, PTDSS1, IGKC, AP1S2, TUBA1B,
IFI16, CAPNS1, PLP2, TMEM147, ENO1, P4HB, LOC652493, HLA-DRA, UFC1, PFN1, NTRK3, CD81, APOD, CUTA, HMGB1, ATP5MF, CD44, TSPAN3, IFI30, S100A1, ATP1A1, PSMB4, GNAS, AEBP1, IFNGR2,
TFRC, ATP6V0E2, GPX3, ACTB, PSAP, STAT3, ADA2, BRD9, IGHG2, GPR143, NPM1, RPS4Y1, FABP5, MIF, GPNMB, TOMM6, EIF4A1, FLNA, ABHD17A, CYAT1, ARL2, HSPA8, CYBA, PLD3, TRIB2,
ACTN1, IGLV2-23, TBC1D16, NUCLEOLIN, ATP6V0C, PARK7, S100A6, RHOC, PRDX4, CHIT1, PTTG1IP, ALDOA, RPS27L, RPS14, H3P6, SGK1, MMP1, GRN, NBPF14, RHOA, PLXNC1, KRT16, RPL36A, NDUFS3, POLR2J,
CD63, VKORC1, GAPDH, TUBA1C, RAB38, CAPG, CERS2, GABARAP, NAP1L1, CDK2AP1, MSN, PABPC4, RLIM, OAZ1, RPL8, CTSA, CSTB, BACE2, HNRNPAB, ATP6V0D1, CANX, ARHGDIA, ARF1, CCT3, TYROBP,
IFI27, HLA-J, PABPC3, SLC7A5, SNRPD2, TBCB, NES, ANXA5, QPCT, LDHB, BLOC1S5, PDIA3, PMEL, HEXB, DUSP4, HSPA5, PPIB, TFAP2A, ACTN4, BSG, ATP6V0B, KRT6A, SDC3, LAPTM5, SLC25A6,
CAPN3, HSPA1B, TYRP1, FXYD5, MLIP, CTSK, PLEKHO2, ETV5, NME1, CCL18, ACTR3, ATP6V1G1, WARS1, PCDHGB3, MLPH, FN1, PSMB3, HLA-DRB5, GTF3A, METTL9, ADGRG1, CDK4, TAF10, COL6A2, LY6E,
ITPKB, CRYAB, TRIB1, COX6A1, ACTG1, UQCR10, CAP1, STXBP1, PPP1R11, PRMT1, ATP6V1F, LIPA, RPL22, BAG6, SH3BGRL3, ZNF706, EDNRB, FTL, SLC25A3, SELENOW, RPL13AP6, MAN2B1, S100A7, AGPAT1, IGLL3P,
CTSD, MYO10, RPS5, PLOD3, VIM, GSTP1, ARPC1B, HLA-F, APOE, SNHG32, CDH3, TKT, TIMP2, RPL18AP3, LGALS3, SERPINE2, HLA-DRB1, EIF3E, HSP90AB1, PPIA, MMP9, GPM6B, SRP14, HLA-G, AHCY

Down-regulated or lower (250):
ACTG2, GSN, ADM, HBB, RPL17, AKR1C2, NUAK1, RPLP2, AKR1C1, FBN1, SLC12A2, AHNAK, BCL6, RPS27, MT1HL1, DSTN, TSPAN8, IFITM1, RPL7A, RPS28, CREG1, RFTN1, RPL27A, PLIN2, HNRNPA1P10,
EIF3L, ZBTB16, CCL14, C1S, IGFBP4, ADIRF, ZFP36, RPS17, G0S2, LAPTM4A, RPS15, SEMA3G, AHNAK2, PDE4C, RPS25, RPS4X, CLU, TGFBR3, TNS1, EEF1G, RPL21, F13A1, KRT1, COL1A2, RPL37,
NFIB, RPL26, ABLIM1, TPT1, NACA, FGFR3, S100A4, LORICRIN, TSC22D3, NOP53, ATP5MG, EGR1, RPL3, RPS27A, PCP4, CFHR1, LHFPL6, PLPP1, RPL30, RPL32, ATP8B1, MFAP5, RPL37A, PTX3, MMP2,
LGALS7B, SPRY1, RPS24, TNXA, RPS15A, NDRG1, KLF2, RPL5, B2M, ALDH2, RPS8, IFITM2, DPYSL2, PMP22, AQP1, FSTL1, CIDEC, PDCD4, ANXA2, XIST, TMEM59, CEACAM6, CXCL14, KRT6C, TMA7,
ZNF721, TOMM7, CRIP1, VWF, RPS20, MGP, SPARC, CCN2, RPL39, KRT2, SFRP1, KRT18, RPL12, EEF1B2, C1orf115, RPS23, RPL41, MT1X, ADIPOQ, ITM2B, MYLK, FOSB, DSP, CRISPLD2, OLFML2A,
COL3A1, HAUS2, SCGB1D2, EFEMP1, NNMT, CLDN5, TACSTD2, SERPING1, FABP4, RPL34, MYL6, NXN, ACKR1, COX7C, TMSB4X, RPL14, KLF4, IGFBP7, AKR1C3, CA6, CEBPB, RPL19, CFH, CYB5R3, DEFB1,
PECAM1, RPS13, FBXW12, MYH11, KRT10, ITM2A, RPL27, RPS21, CST6, RPS9, RPL23A, RPS3, MKNK2, PPL, MT1M, MXRA7, RPS18, EMP2, HOPX, RPS29, STOM, FOXO3, PDLIM1, HBA1, PAM,
RPL13A, TPM1, RPL10A, TOB1, SELENOP, RPL7, RPL15, RPS3A, ACTA2, AUTS2, ATP1B3, EPAS1, SLC25A5, CFD, ALDH9A1, NISCH, PTPRK, NOTCH2NLA, RPL23, DUSP1, RPS12, PIP, CNN1, KRT5, ITIH5,
SYNM, CHRDL1, ABCA8, TMSB10, RPL9, RPL36, FHL1, GJA1, FAU, OPHN1, NACA4P, SIK1, RPSA, IGFBP5, FBLN2, ZNF160, NFKBIA, AZGP1, KRT14, FOS, HEBP2, TSC22D1, MMP7, C3, S100P,
RPLP0, KRT23, RPS11, ANXA8, HUWE1, CXCL12, CLEC3B, RPL31, KRT15, SERPINB5, ATP5F1A, TXNIP, EEF1D, TPD52L1, PLIN1, ATP1B1, SFN, DCN, SPARCL1, EEF1A1, SCGB2A2, TAGLN, NPIPB5, RPL24, SH3YL1
